CRCGN016_MCF10A.WT.HP_24H:G24
Homo sapiens, Harmonizome dataset Carcinogenome Chemical Perturbation Carcinogenicity Signatures

2,6-dimethylaniline 10.91 um perturbation at 24 h in MCF10A.WT.HP (Carcinogenome)

Set type: small molecule perturbation
Association: gene-small molecule perturbation associations by differential expression of gene following small molecule perturbation
Measurement: gene expression by L1000 assay

Increased expression (15):
- BTK (Bruton tyrosine kinase)
- NOTCH1 (notch receptor 1)
- IGHMBP2 (immunoglobulin mu DNA binding protein 2)
- DNAJB1 (DnaJ heat shock protein family (Hsp40) member B1)
- PPARG (peroxisome proliferator activated receptor gamma)
- ACLY (ATP citrate lyase)
- EPHA3 (EPH receptor A3)
- SLC5A6 (solute carrier family 5 member 6)
- NCAPD2 (non-SMC condensin I complex subunit D2)
- SH3BP5 (SH3 domain binding protein 5)
- NLGN4X (neuroligin 4 X-linked)
- EGLN2 (egl-9 family hypoxia inducible factor 2)
- FKBP14 (FKBP prolyl isomerase 14)
- PRRC2A (proline rich coiled-coil 2A)
- PSMB3 (proteasome 20S subunit beta 3)

Decreased expression (27):
- ACOT9 (acyl-CoA thioesterase 9)
- ISOC1 (isochorismatase domain containing 1)
- LDHD (lactate dehydrogenase D)
- DNAJA3 (DnaJ heat shock protein family (Hsp40) member A3)
- TNIP1 (TNFAIP3 interacting protein 1)
- MSMO1 (methylsterol monooxygenase 1)
- NSDHL (NAD(P) dependent 3-beta-hydroxysteroid dehydrogenase NSDHL)
- TUBB6 (tubulin beta 6 class V)
- HMGCS1 (3-hydroxy-3-methylglutaryl-CoA synthase 1)
- SLC35F2 (solute carrier family 35 member F2)
- APOO (apolipoprotein O)
- S100A8 (S100 calcium binding protein A8)
- COG5 (component of oligomeric golgi complex 5)
- BPHL (biphenyl hydrolase like)
- BASP1 (brain abundant membrane attached signal protein 1)
- DUS4L (dihydrouridine synthase 4 like)
- CHIC2 (cysteine rich hydrophobic domain 2)
- RPS6KA1 (ribosomal protein S6 kinase A1)
- YME1L1 (YME1 like 1 ATPase)
- GHITM (growth hormone inducible transmembrane protein)
- MARCHF5 (membrane associated ring-CH-type finger 5)
- MARF1 (meiosis regulator and mRNA stability factor 1)
- MYO15A (myosin XVA)
- KLK13 (kallikrein related peptidase 13)
- ZNF185 (zinc finger protein 185 with LIM domain)
- PMPCB (peptidase, mitochondrial processing subunit beta)
- LOC127933115 (uncharacterized LOC127933115)
